# LBX1

Organism: Homo sapiens
Source: CM4AI KOLF21J CRISPRi Gene Perturbation Atlas, Harmonizome

Up-regulated genes (210):
TMEM108 LIMA1 STARD6 PUM1 CPB2 FHOD1 AVP ZSCAN32 CLU BRAF LCN10 NOC2L MEIOSIN PDZK1 CAPN9 KCNK1 ZNF484 ATOH7 SLC41A3 CLDN9 CPLX3 CLEC4D P2RX6 SLITRK1 CYP4B1
SAA1 GAB3 CENPE DEFB1 DSC1 RALA MOS RANBP3L AURKC GFI1 SBSN TNFRSF1B SETSIP TMPRSS9 KLB C17orf113 CD22 CD3D PRB2 OR2J2 DPPA3 MEP1B FER1L6 KCNC2 COL4A4
NUSAP1 DDX55 TASL ORM2 CCDC186 CYREN ARR3 TSNAXIP1 IFIT2 RLN1 LHX1 ZNF287 MIEF1 TBX18 SPEF1 GRP KCNA5 CARD9 TRPC7 CST1 TBX20 FBXL12 SLC6A13 FAM135B PRKCD
SCNN1D C20orf202 TRAIP GPR142 ZNF71 PDC SMPD1 DYNAP UNC13C DUOX2 BTG4 CBX8 IZUMO3 SLC45A2 TPM4 KLK4 GATA4 TLR8 ITGA11 CXXC5 ATOSB TCP11X2 APOBEC3H MAL BIN3
SF3B2 CXCL14 CFAP20 PTGFR DUXB SLC28A1 TEX101 INSL3 GABRB1 FOXS1 SPOPL FAM237B OC90 FAM111A SPINK13 PCDH12 AWAT1 NT5C1A HAPSTR2 BDH1 TGS1 GUCY2C ABCB6 TDRD10 FAM217B
GPR62 PPTC7 CALY EPO SERPINB4 KL ZBTB46 GINS2 MAPK11 TRPV2 NR0B1 TMEM176A IFITM10 LOC124900192 H3C12 MYOCD PTPRH PPP1R3C VWA3A ZXDA C3orf49 TDRD9 SSX3 CCDC6 NSUN5
CTAGE15 FLOT1 VPREB3 ASCL2 LGALS12 CORO6 CHRNA6 PTGDR BNIP5 SCEL ANKRD2 GALNT9 ADGRD1 MTMR6 TSPYL6 NPIPA3 FAM149B1 CA14 RAB8B TBC1D26 SPATA31E1 MYH15 GGN MYBPC3 AVPR2
RBM24 NFILZ TRIM7 GOLGA8T GYPB NPIPB15 LRRD1 PRAP1 HTR3E ZCCHC9 TM4SF20 ABO ITPR2 HES6 PSORS1C1 NME5 TUBA3E RAX GNPTG TMC8 SLC39A14 BRWD3 PNPLA1 PLCZ1 C4orf54
KRTAP5-11 ZNF726 PDE6C CCDC159 TYR FYRD1 XRCC6 TSSK6 CEBPA AQP1
